Sulfatinib_KATO III
Homo sapiens, Harmonizome dataset Tahoe Therapeutics Tahoe 100M Perturbation Atlas

Sulfatinib perturbation in KATO III cell line (Tahoe Therapeutics)

Set type: drug perturbation
Association: gene-drug perturbation associations by differential expression of gene following drug perturbation
Measurement: gene expression by RNA-seq

Increased expression (100):
FGFR2, FNDC3B, MAML2, ATXN1, ARHGAP32, MBNL2, DSCAM, RALGAPA2, GOLGA4, CTNNA1, GOLGB1, GFPT1, MYH9, HSPA5, EXT1, CADPS2, AGAP1, GMDS, SAMD12, PTPRK, LPP, DSPP, HYOU1, ZCCHC7, SPTBN1,
EXOC4, TRIM2, TBL1XR1, PUM2, IARS1, ARHGAP26, CDK13, RBM39, HUWE1, CTNND1, KMT2C, KLHL29, COG5, STK24, KDM6A, ANXA11, SEL1L, MON2, FNIP1, CNOT1, SYNE2, ZFAND3, UBR5, ZNF292, PICALM,
CLTC, ESRP1, PRELID2, TMF1, AHR, BIRC6, SNX13, VMP1, SEC31A, KIF16B, LRBA, AHNAK, TNFRSF10B, NEDD4L, ARHGEF12, CEP95, DDX6, AKAP13, ALPK1, AFDN, PPP1R15A, HELZ, PHC3, PMM2, RAD51B,
FGD4, TNKS, USP9X, VEGFA, MYO5B, CTBP2, ANKRD11, PPP6R3, KDM4C, PIP5K1B, UMAD1, SH3RF1, SEPTIN9, ARCN1, PTPRN2, MGAM2, BTBD9, YAP1, CANX, RABGAP1, TNRC18, COPA, SND1, NBAS, PTEN

Decreased expression (100):
TMSB10, GAPDH, TPT1, FTL, RPL35A, PTMA, RPL23, HSP90AA1, RPS19, RPLP1, RPS6, S100A10, B2M, S100A6, EIF1, EMP1, CEACAM5, RPS25, IFI27, S100P, HSP90B1, S100A9, RPS3, RPL19, RPS8,
RPL12, RPS21, RPL26, ACTG1, KRT18, RPL34, HLA-A, S100A11, AGR2, RPL37A, RPL28, CEACAM6, RPS16, LOC102724023, RPS24, RPL8, LOC112694756, RPS29, YWHAB, CTNNB1, GSTP1, RPLP2, RPL38, NDRG1, RPL36A,
RPS12, PKM, RPL32, KRT19, RPL9, RPL35, RPL18, GPRC5A, HMGA1, COXFA4, IFI6, PPDPF, RPS17, RPL27, RPS11, RPS27, AREG, LMNA, RPS27A, RPL11, IFITM3, RPL36, MYL12B, PSMA7, HLA-B,
RPL7A, ATF5, CALR, SEC61G, EPCAM, CALM1, RPS20, SCD, SERF2, RPS5, POTEF, TUBB4B, CHCHD2, PFN1, RPS23, H3-3B, ARL6IP1, RPL31, RPS14, RPL17-C18orf32, SLC38A1, UQCRB, RPS13, RPL5, HLA-E
